# BRD-K14765469_-666_A375_6.0_h_10.0_um

Organism: Homo sapiens
Source: Harmonizome dataset LINCS L1000 CMAP Signatures of Differentially Expressed Genes for Small Molecules
Set type: small molecule perturbation
Association: gene-small molecule associations by differential expression of gene following small molecule perturbation
Measurement: gene expression by L1000 assay

Increased expression (19):
- LMOD1 (leiomodin 1)
- ACP3 (acid phosphatase 3)
- SCUBE2 (signal peptide, CUB domain and EGF like domain containing 2)
- IPO13 (importin 13)
- S100A8 (S100 calcium binding protein A8)
- FHL1 (four and a half LIM domains 1)
- ERBB4 (erb-b2 receptor tyrosine kinase 4)
- PCP4 (Purkinje cell protein 4)
- SULF1 (sulfatase 1)
- BMP4 (bone morphogenetic protein 4)
- PMM2 (phosphomannomutase 2)
- CNN1 (calponin 1)
- CRABP2 (cellular retinoic acid binding protein 2)
- CALM3 (calmodulin 3)
- ZNF395 (zinc finger protein 395)
- SSPN (sarcospan)
- NIBAN1 (niban apoptosis regulator 1)
- ACKR3 (atypical chemokine receptor 3)
- DIPK1A (divergent protein kinase domain 1A)

Decreased expression (13):
- BEX3 (brain expressed X-linked 3)
- CHPT1 (choline phosphotransferase 1)
- CXCL8 (C-X-C motif chemokine ligand 8)
- DDX17 (DEAD-box helicase 17)
- EIF5A (eukaryotic translation initiation factor 5A)
- FABP5 (fatty acid binding protein 5)
- LAPTM4B (lysosomal protein transmembrane 4 beta)
- S100A2 (S100 calcium binding protein A2)
- SERPINE2 (serpin family E member 2)
- SLIRP (SRA stem-loop interacting RNA binding protein)
- TRIP6 (thyroid hormone receptor interactor 6)
- UBE2E1 (ubiquitin conjugating enzyme E2 E1)
- UBE2S (ubiquitin conjugating enzyme E2 S)
